hydrastinine-5075
Homo sapiens, Harmonizome dataset CMAP Signatures of Differentially Expressed Genes for Small Molecules

Set type: small molecule perturbation
Association: gene-small molecule associations by differential expression of gene following small molecule perturbation
Measurement: gene expression by microarray

Increased expression (100):
ATAD5, LINC00597, BUB1, ESR1, PML, CHN2, ACBD4, RETREG1, FGF4, ENG, GOLGA8A, UBXN1, PROX1, AAK1, LRRC37A3, SEMA3B, YIF1B, MPO, TNK2, NFATC1, DOCK9, DAZL, ATP6V0A2, SLC5A2, PALM,
HTR1D, HLA-DOA, DNAJA4, HNRNPM, PCDHA9, PDE10A, DGCR11, LDHC, DES, ATN1, MS4A1, ADAM22, SEMA7A, GABBR2, LILRB3, GATA4, SPTBN5, FAM13C, YWHAH-AS1, CCNP, DOK4, PER1, ALMS1, LDAH, CYRIB,
PPP1R2C, CLN8, KANSL1L, GRIA3, DMC1, NEURL1, DGKQ, RAP1GAP, CNGB3, TCP11L1, OPRK1, AFDN, COMT, LY6G6C, TSKS, APOA4, HUWE1, SPANXC, RGS12, INS, WHRN, RPRM, SAGE1, DLX5, NAG18,
WDR62, SUPT20H, TJP3, PID1, SGCD, HOXB2, S1PR1, NRXN3, CABP2, TRPC3, LOC284244, NRP2, NUP88, RABGAP1L, DUSP1, PRKCA, PRORP, SLC16A7, GPD1, GSK3A, SCN1B, R3HDM1, MUC3A, GAS1, ZMIZ2

Decreased expression (99):
TSPAN12, STAG3L4, TTC31, ARL15, RAB11FIP1, TMEM132A, TAF15, LIG4, SCD5, CGREF1, NCS1, TRMT9B, H2AJ, ZNF768, FARP2, PBLD, ZMAT5, POLR1F, FAM204A, ANKFY1, SLITRK5, LZTS3, MRM1, BRIP1, KCNJ2,
CEMIP, TWSG1, NPM3, C21orf91, CYP7B1, PAX9, PIGL, MAN2C1, CNN2, GDAP1, CFAP69, TUT1, GNA13, FNTB, LTBP2, BAG4, GAL3ST4, RNF39, CNN1, ANKEF1, MBTPS2, ASB7, FKBP5, R3HCC1L, ITK,
ZNF197, ZBTB6, SEC14L2, FAT4, THOP1, ZNF134, CEP112, NDP, JUNB, LGALS3BP, SLC35F6, KLK6, CCDC88C, KCNS3, ZNF37BP, SCAMP5, TRIM25, GTF2I, IFI6, CHM, GJC1, LRRC37A4P, IKZF5, GTF2F2, SH2D2A,
EFNA3, SMAD7, SLC3A1, H2AC17, TSC22D4, BEX4, TRMU, GPR176, LATS1, RUSC2, PRICKLE3, ETS1, SP1, CSF1R, SLC18A2, NUDT13, HNRNPA3P1, OTUB2, NUS1P3, GNG11, H2BC10, TIMM10B, ZBTB44, PIM2
